Shigella flexneri_mouse_intestinal tissues_GDS3392_microbe:38
Mus musculus, Enrichr library Microbe Perturbations from GEO

Study: GDS3392
Set type: genes differentially expressed after infection
Resource: http://www.ncbi.nlm.nih.gov/geo/

Up-regulated or higher (281):
Rhob, Sat1, Rpl13a, Rasd1, Rnf186, Ugcg, Heph, Ifit1, Ctsz, Rap1b, Emp1, S100a11, Stk17b, Hba-a2, Ccnl1, Folr1, Cxcl2, Hbb-b1, Trim15, Tgtp1, Slc20a1, Dusp14, Bcl3, Mafk, Fcgrt,
Gm8225, Pnrc1, Lama3, E430024C06RIK, Bmp2, Ywhaz, Gsto1, Fam162a, Hspa5, Atp6ap2, Pdzk1ip1, Atp6v0c, Gch1, Mptx1, Dusp6, Pim1, Ubc, Rchy1, Rcan1, Gpbp1, Tm4sf20, Litaf, Stx3, Slc25a25, Ripk3,
Slc38a2, Pnp, Tuft1, Rab30, Rnaset2a, Rpl19, Apob, Grn, Ceacam1, Degs1, Neat1, Serpinb6b, Dnajb9, Rnf128, Cxcl11, Ccl11, Selenop, Rpl17-ps10, Naip1, Cstb, Slc25a3, Klf6, Cd55, Clrn3, Zfp275,
Ldha, Isg15, Atf3, Cox6a1, Reg3g, Ndufb8, Pfkfb3, Ets2, Phlda1, Cxcl1, Cish, Sprr2a1, Plat, Vps4b, Maff, Tnfrsf12a, Gbp2b, Icam1, Gbp3, Ms4a10, Irf1, Ifrd1, Gm13430, Ifih1, Eif6,
Tifa, Ctsl, Tceal9, Actg1, Rnase4, Sptlc2, Rps11, Epcam, Slc3a1, Retreg1, Gm10268, Bex4, S100a1, Apoa1, Gm3150, Ugdh, Plbd1, Itprid2, Zfp36, Reg3b, Ier3, Mmp13, Lgals3, St3gal1, Tmsb10,
S100a10, Rack1, Hint1, LOC100503721, Bhlhe40, Lgmn, Errfi1, Inpp5j, Cept1, Rps3, 1200016E24RIK, Ptp4a2, Hk2, Nfkb1, Ifit2, Cxcl16, Casp4, Ndrg1, Gclc, Noct, Hexa, Serpinb1a, Rpl31-ps12, Lamtor3, Depdc7,
Ppp1r15a, Cdh1, Tcim, Elf3, H19, Npl, Pmaip1, Tnip1, Pim3, Egr1, Cxcl10, Ctsh, Npc2, Creb3l3, Iigp1, Rtp4, 1200015M12Rik, Apoa4, AW112010, Zfand5, Pla2g12b, Btg1, Cdh17, Rpl9, Krt18,
Il1b, Tff3, Ereg, Casp8, Enpep, Hacd2, Mt1, Lamp1, Rhpn2, Eps8l3, Irgm1, BC094435, Uba52, Eif4g2, Muc17, Tnfaip3, Ccl2, Cd14, Ddx3x, Gpx3, Ccl20, Ace2, Ccng2, Ubald2, Saa3,
Abcg2, Tomm20, Krt8, Xbp1, Laptm4b, Guca2a, Fos, Cebpb, Atp6v0e, Rela, Gm7536, Igtp, Il6, Nfkbiz, Cystm1, Spink1, Rps18-ps6, Tmsb4x, Gadd45g, Serpinb6a, Clic4, Rpl28, Usp18, Wsb1, Ptp4a1,
Ugt2b34, Gnai3, Rpl4, Gm13363, Eif1, Sult1d1, Areg, Rpl41, Cdkn1a, Slc7a9, Plin2, Hexb, Bud31, Bcl10, Odc1, Birc3, Abcb1a, Ifi47, Cldn4, Sqstm1, Defa24, Krt19, Degs2, Plscr1, Hspa8,
Ifitm1, Tes, Anxa2, Nts, Efhd2, Socs3, Parp14, Ctsc, Dusp1, Dstn, Rpl6, Rab11a, Rpl10a, LOC630855, Spp2, 3930401B19Rik, Nfkbia, Cmas, Sephs2, Ttr, Cndp2, Ddit3, Slc5a1, Azin1, Hmox1,
Vps26a, Tgoln1, Meltf, Slfn2, Rpl5, Rsad2

Down-regulated or lower (319):
Rps7, Adipor2, Cdr2, Rplp0, Pfn1, Coxfa4, Rpl10, Myo15b, Sgk1, Plekhb2, Ndufv2, Lad1, Mme, Rmnd5a, Sectm1b, Mgst3, Ech1, Gnpda1, Atp5pf, Gnb2, Prss3b, Atp5po, Gm5805, H2ac23, Nedd8,
Echs1, Rps17, Col3a1, Rps6-ps4, Mt2, Actn4, Gm10221, Leap2, Paqr7, Cpa2, Smcp, St3gal5, Reg1, Tmem45b, Atp5me, Slc25a5, Pgrmc2, Arf4, Cox7c, Abcg5, Rbp2, Ero1a, Cycs, Prss3, Eef2,
Gapdh, Oat, P4hb, Acadm, Slc51a, Fth1, Ass1, Rpl24, Tmed2, MARC2, Plac8, Bsg, Ctrb1, St3gal4, Cpb1, Ybx1, B2m, Pklr, Dhrs1, Pdha1, Myl9, Plin3, Anpep, Hadhb, H1f2,
Prap1, Bbox1, Rps16-ps2, Rpl37a, Arhgdia, Acsl5, Snx9, Ndufa3, Eif4a2, Etfdh, Lypd8, Slc15a1, Pigr, Lct, Hadha, Clec2h, Tmbim6, Plekhf1, Slc40a1, Ephx2, Slc7a7, Casp3, Ctsb, Ssr3, Sdhc,
Anxa13, Slc26a3, Try5, Mep1a, Rpl23, Gm10335, Gabarap, Ppa1, Cyp2d26, Sar1b, Rab8a, Chchd2l2, Fabp1, Fbp1, Cox7a2, Sec13, Cel, Oaz1-ps, Cgref1, Cmpk1, Eif4a1, Gm12481, Atp5mf, Ptma, Ghitm,
Rnf167, Myo7b, Rpl35a, Mertk, Hmgcs2, Sdhb, Myo5b, Adh1, Cyp4f16, Casp6, H3f3a, Plagl1, Arpc2, Rps14, Ak2, Cfi, Pank3, Bpnt1, Pck1, Slc25a11, H2-K1, Adamdec1, Mttp, Pdk4, Psma4,
Sema4g, Hsp90aa1, Rps4x, Acat1, Cideb, Slc27a4, Trav9d-3, Rps26, RAB1, Gm10269, Aldob, Lgals9, Gip, Bri3, Gpt, Cdk18, LOC100048552, Spint2, Atp5mc3, Micos10, Cox14, Gm16374, Mdh1, Aco2, Vcp,
1810009J06Rik, Mogat2, Ogdh, Akr1c12, Srsf5, Lgals2, Ndufb5, Txndc5, Txnip, Atp5f1c, Calu, Cat, Cox6c, Pcyt1a, Gm2710, Myl6, Slc2a2, G6pc1, Clps, Dcn, Ndufb11, Nsfl1c, Enpp5, Acaa1b, Eno1b,
Ssna1, Esd, Cpa1, Prss2, Rpl7a, Laptm4a, Gm4076, 1810055G02Rik, Kdelr2, Uqcrfs1, Tfg, Lpgat1, Atl2, Ormdl3, Tmem37, Cdhr5, Rps19, Epb41l3, Sycn, Pdcd4, Abhd1, Faah, Glrx, Rps3a1, Uqcrc2,
Arf1, Ctsd, Rplp1, Rpl13, Crip1, Rpl36a, Kdelr1, Acaa2, Sec61g, Pcyt2, Rps24, Slc34a2, Atp5mc2, Rpl18, Tspan13, Dgat2, Rps5, Zg16, Rps29, Zfand6, Acta2, Dgat1, Rpl27a, Ftl1, Ppia,
Rpl11, Sdha, Ace, Atp1b1, Lgals1, Tm6sf2, Bdh1, Clca1, Scp2, Stmp1, Atp5f1a, Gm12508, Dmbt1, Gm5526, Cela3b, Malat1, Gpx4, Uqcrb, Chchd10, Pomp, Prss1, Atp5f1d, Cox6b1, Hmgb1, Uqcrc1,
Pnliprp1, Atp5mc1, Fcgbp, Sptan1, Arl6ip1, Gclm, Hadh, Lgals4, Sec31a, Naga, Fau, Scand1, Tlcd2, Spns2, Ctsa, Rpl38, Ndufc1, Gna11, Slc37a4, Sdhd, Cap1, Tmt1b, Idh1, Ada, Ostc,
Hsd17b11, Tdrp, Cela2a, Cela1, Reep6, Rnase1, Aldh18a1, Clptm1, Cldn2, Ncoa4-ps, Rps15a, Atp5pd, Tmem14c, Ctrl, Atp5f1b, Rps27a, Cox8a, H1f0, Amy2a4
